Organism: Homo sapiens
Source: Harmonizome dataset Carcinogenome Chemical Perturbation Carcinogenicity Signatures
Set type: small molecule perturbation
Association: gene-small molecule perturbation associations by differential expression of gene following small molecule perturbation
Measurement: gene expression by L1000 assay

Increased expression (93):
- EPHB2 (EPH receptor B2)
- NOTCH1 (notch receptor 1)
- STIMATE (STIM activating enhancer)
- MAP7 (microtubule associated protein 7)
- MYLK (myosin light chain kinase)
- CIAO3 (cytosolic iron-sulfur assembly component 3)
- EVL (Enah/Vasp-like)
- PLSCR1 (phospholipid scramblase 1)
- CRIPTO3 (cripto, EGF-CFC family member 3)
- DPEP1 (dipeptidase 1)
- GSTZ1 (glutathione S-transferase zeta 1)
- TIAM1 (TIAM Rac1 associated GEF 1)
- DEFA6 (defensin alpha 6)
- EPHB3 (EPH receptor B3)
- LPAR2 (lysophosphatidic acid receptor 2)
- GPHN (gephyrin)
- CDX1 (caudal type homeobox 1)
- NPDC1 (neural proliferation, differentiation and control 1)
- CXCL2 (C-X-C motif chemokine ligand 2)
- ST3GAL5 (ST3 beta-galactoside alpha-2,3-sialyltransferase 5)
- CPLANE2 (ciliogenesis and planar polarity effector complex subunit 2)
- ZBTB7B (zinc finger and BTB domain containing 7B)
- VAV3 (vav guanine nucleotide exchange factor 3)
- ABHD6 (abhydrolase domain containing 6, acylglycerol lipase)
- OVOL3 (ovo like zinc finger 3)
- DEFA5 (defensin alpha 5)
- MNAT1 (MNAT1 component of CDK activating kinase)
- PMFBP1 (polyamine modulated factor 1 binding protein 1)
- CCL24 (C-C motif chemokine ligand 24)
- CDPF1 (cysteine rich DPF motif domain containing 1)
- AMDHD2 (amidohydrolase domain containing 2)
- KCTD11 (potassium channel tetramerization domain containing 11)
- RPL39L (ribosomal protein L39 like)
- L1TD1 (LINE1 type transposase domain containing 1)
- NOX1 (NADPH oxidase 1)
- MPIG6B (megakaryocyte and platelet inhibitory receptor G6b)
- ADGRB1 (adhesion G protein-coupled receptor B1)
- LCN2 (lipocalin 2)
- GPATCH8 (G-patch domain containing 8)
- CLCA1 (chloride channel accessory 1)
- SLC6A9 (solute carrier family 6 member 9)
- RRS1 (regulator of ribosome synthesis 1)
- LY6G6F-LY6G6D (LY6G6F-LY6G6D readthrough)
- MYH7B (myosin heavy chain 7B)
- MAPKAPK2 (MAPK activated protein kinase 2)
- GJC2 (gap junction protein gamma 2)
- APBA3 (amyloid beta precursor protein binding family A member 3)
- AMHR2 (anti-Mullerian hormone receptor type 2)
- SEMA7A (semaphorin 7A (JohnMiltonHagen blood group))
- RELB (RELB proto-oncogene, NF-kB subunit)
- TRIM25 (tripartite motif containing 25)
- SUV39H1 (SUV39H1 histone lysine methyltransferase)
- TREML2 (triggering receptor expressed on myeloid cells like 2)
- REG3A (regenerating family member 3 alpha)
- PCDHGA3 (protocadherin gamma subfamily A, 3)
- DOT1L (DOT1 like histone lysine methyltransferase)
- GUCY2C (guanylate cyclase 2C)
- NDUFS7 (NADH:ubiquinone oxidoreductase core subunit S7)
- KLK15 (kallikrein related peptidase 15)
- P4HTM (prolyl 4-hydroxylase, transmembrane)
- HOXB9 (homeobox B9)
- KANSL3 (KAT8 regulatory NSL complex subunit 3)
- CASP2 (caspase 2)
- GPSM2 (G protein signaling modulator 2)
- SAMD4B (sterile alpha motif domain containing 4B)
- ST8SIA2 (ST8 alpha-N-acetyl-neuraminide alpha-2,8-sialyltransferase 2)
- WNT11 (Wnt family member 11)
- HEYL (hes related family bHLH transcription factor with YRPW motif like)
- FGF18 (fibroblast growth factor 18)
- TEX28 (testis expressed 28)
- SHH (sonic hedgehog signaling molecule)
- ASCL2 (achaete-scute family bHLH transcription factor 2)
- ELL (elongation factor for RNA polymerase II)
- GADD45G (growth arrest and DNA damage inducible gamma)
- GCGR (glucagon receptor)
- VWA7 (von Willebrand factor A domain containing 7)
- ABCB8 (ATP binding cassette subfamily B member 8)
- CAMK1D (calcium/calmodulin dependent protein kinase ID)
- NOSIP (nitric oxide synthase interacting protein)
- WDR18 (WD repeat domain 18)
- TLX1 (T cell leukemia homeobox 1)
- GDF9 (growth differentiation factor 9)
- ZNF428 (zinc finger protein 428)
- TTPA (alpha tocopherol transfer protein)
- LAGE3 (L antigen family member 3)
- RAB40C (RAB40C, member RAS oncogene family)
- ADH6 (alcohol dehydrogenase 6 (class V))
- SBNO2 (strawberry notch homolog 2)
- NHLH1 (nescient helix-loop-helix 1)
- LGR5 (leucine rich repeat containing G protein-coupled receptor 5)
- DOK3 (docking protein 3)
- MED16 (mediator complex subunit 16)
- SCTR (secretin receptor)

Decreased expression (31):
- HSD17B11 (hydroxysteroid 17-beta dehydrogenase 11)
- ST6GALNAC2 (ST6 N-acetylgalactosaminide alpha-2,6-sialyltransferase 2)
- LDHD (lactate dehydrogenase D)
- CNDP2 (carnosine dipeptidase 2)
- ACOT9 (acyl-CoA thioesterase 9)
- TUBB6 (tubulin beta 6 class V)
- HERPUD1 (homocysteine inducible ER protein with ubiquitin like domain 1)
- FASTKD5 (FASTK mitochondrial RNA regulator 5)
- TLE1 (TLE family member 1, transcriptional corepressor)
- IARS2 (isoleucyl-tRNA synthetase 2, mitochondrial)
- OXA1L (OXA1L mitochondrial inner membrane insertase)
- ZW10 (zw10 kinetochore protein)
- PEG10 (paternally expressed 10)
- ERBB2 (erb-b2 receptor tyrosine kinase 2)
- IDH1 (isocitrate dehydrogenase (NADP(+)) 1)
- FBXL12 (F-box and leucine rich repeat protein 12)
- DNM1L (dynamin 1L)
- PRPF4 (pre-mRNA splicing tri-snRNP complex factor PRPF4)
- TRIB3 (tribbles pseudokinase 3)
- GSDME (gasdermin E)
- NVL (nuclear VCP like)
- FKBP1B (FKBP prolyl isomerase 1B)
- ICAM3 (intercellular adhesion molecule 3)
- SNX11 (sorting nexin 11)
- SPAG4 (sperm associated antigen 4)
- CHST7 (carbohydrate sulfotransferase 7)
- RPIA (ribose 5-phosphate isomerase A)
- GTPBP8 (GTP binding protein 8)
- POLR2I (RNA polymerase II subunit I)
- AKR1B1 (aldo-keto reductase family 1 member B)
- STX4 (syntaxin 4)

Set: CRCGN014_HEPG2_24H:F18
n-(2-bromo-2-ethylbutanoyl)urea 20.24 um perturbation at 24 h in HEPG2 (Carcinogenome)
